CPC007 A549 24H-ncgc00181920-01-10.0
Homo sapiens, Enrichr library LINCS L1000 Chem Pert

Set type: genes differentially expressed after treatment with a drug or compound
Resource: https://clue.io/

Up-regulated or higher (68):
ABCA5, ABCA6, ACSBG1, ADAM20, ADCY2, ADH5, AFF1, AKR1B1, ASRGL1, BTF3P11, C2CD5, CA14, CBLL1, CDK6, CEBPE, CEP131, CHRNA5, CLDN7, CLEC4M, CREB1, CTNNA1, CYP2A6, CYP2W1, DEXI, DGKI,
DLEC1, DRD2, DYNC2LI1, EMC7, ERG, FBXO9, GOLGB1, GREM2, GRID2, GUCY1B1, GZMK, HEMK1, HSD17B11, IFI44L, INVS, KCNK5, KCTD14, KNL1, LAMB4, LEPR, MACROH2A2, NOP14-AS1, NPC1, NXT1, PHKB,
PIN1P1, PPP2R5D, RRP8, RSRP1, SEC22B, SH3BP5, SKP1, SNCA, SRCAP, TACC2, THAP11, TRIM13, WDR26, ZNF287, ZNF821, ZNF83, ZNF862, ZNF91

Down-regulated or lower (46):
AASS, ADARB1, ADCY9, ANKRD36BP2, APMAP, ARAP2, ARHGAP33, CCL22, CDC14B, CDK16, CHD3, CIZ1, CLEC7A, CLTA, COPS7B, COPS8, DR1, DSP, DUSP26, EIF5A, ELK4, ENPP1, EPS8, FAM184A, GCLC,
GNG5, HBB, HLA-DRA, HMOX1, HSPA1A, HTR3A, ITGB3, MOG, NOTCH1, OXCT1, P2RY13, PLEKHH3, PMP22, PPP1R14D, PRRC2C, PSMB10, RARB, RETREG2, SNX11, TMEM230, ZNF10
